Organism: Homo sapiens
Source: CM4AI KOLF21J CRISPRi Gene Perturbation Atlas, Harmonizome

Up-regulated genes (245):
C5orf46, WFDC5, KBTBD7, ELOVL7, SPRR1B, HGF, NEUROD2, SEPTIN14, PTPRJ, PCDHGA12, TBC1D26, ATAD3C, PHACTR3, GAS2, KCNJ9, OSGEP, TMEM31, RPEL1, SSTR3, ARID4B, TMEM269, NPIPB8, HS3ST6, CFAP97D1, ABCA5,
ROBO4, FBXO39, CTBP2, SPATA6L, RHAG, DMRTA2, CIROZ, ADAM11, MC5R, PCDHGB1, XCL1, TREH, GOLM1, CCDC17, PCMTD1, ENPP6, NLRP6, PKD2L1, CELF6, APOF, SCEL, CSF2RB, C1orf232, FAM81B, OR14A2,
PRSS55, ATP13A5, ERAP2, SENP1, EPGN, TEX36, SLC43A2, DERPC, SEC14L3, ANKRD49, ARL14EPL, APLP2, AKR1C2, TLX3, GBP4, GPR171, SP3, USP15, ATP6V1C2, ZNF552, PPP2CB, ZNF132, TMEM225B, PI16, OPA1,
MRPL2, CLEC4E, GDF6, CLDN16, RHOJ, CYP2A6, CAPN8, GATA6, PLA2G10, SNPH, MAS1, FABP12, NR4A3, GLB1L, HLA-G, CFAP206, SMIM10L2B, TREML2, SMU1, CIMIP7, HNF1A, TRPV5, IL5RA, CACNG1, PRR15L,
GCFC2, RBPMS2, STX11, P3R3URF, FOXC2, SLITRK6, SMIM23, IZUMO4, WFDC6, LMBRD2, MILR1, STPG3, CYSLTR1, TAS2R5, BNIP5, RORC, NFAT5, TMEM132C, MMP13, POU2AF1, RLBP1, WFDC9, PEAR1, CBX8, SLC6A20,
TACC1, DEFB131B, RNASE11, POU1F1, TEX38, RAB32, BMP8B, RPAP2, UMOD, PIWIL3, PREX2, KLF9, SLC5A7, MRGPRX3, TPRN, TRIM55, OR52K1, PPDPFL, MTSS1, OR6N1, CMTM5, LOC128125816, SLC38A5, SLC39A12, KLHL6,
NR2F2, BRAT1, SLC30A4, CUL3, PDC, SLITRK2, HOPX, LRRC74B, TRIM7, IGIP, ODAPH, OR2J2, CALHM1, TBC1D3B, NEXN, GSDMC, MPL, LST1, SSX1, SRL, UGT2B17, SLC39A6, QRFP, TPRX1, CATIP,
NANOS3, ASB15, GJB2, AIFM3, NT5C1A, MAFB, HLF, SLC26A4, SLC9A3, CAPN5, TMPRSS9, PLPP4, CEP120, FXR2, MTM1, VIPR1, TIGIT, CD3G, ABCA6, STUM, CALML6, ZNF831, SHOX2, RASGRF2, SMCO3,
GHR, PIGA, UCN, TMIGD3, RHOXF1, MTNR1B, OLAH, CRTAC1, PRAM1, AKT3, ZNF362, TMPRSS15, FXN, SLAMF1, AQP6, NDST3, OR11A1, SPG21, DLX3, GBE1, SLC22A4, MEI1, SAMD9, SHE, PCDHGA11,
ZNF80, TPBGL, ZFAT, PET100, SLC46A2, PCDHGA3, UBALD1, BTNL8, GAS2L2, THAP1, CELSR1, SLC2A5, PCDH20, VWA3B, TRHR, GDPD3, HNRNPM, TMPRSS13, IP6K3, GLUD2

Silenced gene: CRTC2
